# ACER3

Organism: Homo sapiens
Source: CM4AI KOLF21J CRISPRi Gene Perturbation Atlas, Harmonizome

Up-regulated genes (258):
ABHD11, ACOT11, ADAM8, ADHFE1, ADIRF, AIRIM, ALOXE3, ANGPT1, ANKRD29, AQP1, ARHGAP15, ARMH1, ART1, ASAH2, ATP2B3, AVPR1B, B4GALNT1, BLK, BTG1, BTLA, C10orf67, C22orf42, C2orf68, C7, CABP4,
CALHM3, CALHM5, CAPNS2, CATSPERZ, CCDC9B, CCHCR1, CCL27, CCR6, CD19, CD274, CDCP2, CELA2A, CEP295NL, CEP41, CFAP126, CFAP65, CFHR3, CHAD, CHIA, CHRNB2, CHST7, CLCNKB, CLDN18, CLDN2, CLDN34,
CLEC3B, CLEC4G, CLK2, COASY, COL17A1, COLEC10, CREBRF, CRYGB, CSTA, CXCR4, CYP2C19, DCAF12L1, DENND11, DHH, DKK4, DNAAF1, DNAAF19, DNAH12, DUSP15, DUSP29, DYNAP, ECM1, EMC1, ENPP6, EVI2A,
EVPL, FAM240A, FAM3D, FAM9C, FBXO39, FBXO47, FGF17, FGF6, FMO2, FNDC7, FOLR3, GAD2, GDNF, GFI1B, GIPR, GMFG, GNRHR, GPC1, GPR84, GSTA1, GTSF1, HAL, HBG1, HCRT, HHATL,
HLA-DQA1, HMX2, HORMAD1, HSD17B13, IBSP, IDE, IFIH1, IGFL3, IL17B, IL18, IL1R1, IL21R, ILF3, IMPG1, INTS14, IRF9, ITGBL1, JAML, KCNJ12, KCNJ8, KCNMB1, KHDC3L, KIAA0232, KIDINS220, KIF3A,
KLHL35, KRTAP4-1, LAG3, LDHC, LILRB3, LIPJ, LMOD3, LOC128125822, LRRC52, LTB4R, LVRN, LY6L, LYRM9, MADCAM1, MAMLD1, MCCD1, MCM6, MFAP3, MIA, MICA, MINAR2, MLC1, MOSMO, MTIF3, MTSS2,
MUCL1, MXD3, MYH15, MYLK2, MYO18A, MYOM2, MYPN, NAT1, NDST4, NEU4, NFX1, NHLRC4, NKX2-6, NPAP1, NPIPA5, NPIPB15, NPY1R, NR1H2, NSMCE1, NTN5, OLAH, OR1C1, OR3A2, OR52E4, OR5P3,
OR8A1, OSGEPL1, PADI1, PARP4, PCDHGB5, PDGFC, PDGFRA, PERM1, PHC1, PHKG1, PIK3C2G, PLA2G4D, PLSCR2, POU3F2, PRAP1, PXT1, RAG2, RASGRF1, REELD1, RFPL1, RFX6, RIMKLB, RNASE9, RNF114, RNF223,
S100B, SCGB1A1, SCRT1, SELPLG, SGMS2, SHOX2, SIX2, SIX6, SLC28A2, SLC50A1, SLC52A1, SLC6A13, SLC6A17, SLITRK1, SNRNP27, SNRPC, SPATA31F3, SPATA31G1, SPEGNB, SPINT3, SRGN, SSTR1, SSTR5, STRIT1, STX11,
SYCP1, SYT9, TAT, TBX10, TEX12, TEX13B, TGFBR3, TICAM1, TMEFF2, TMEM273, TMPRSS13, TNFRSF18, TOR3A, TRADD, TRAPPC3L, TRHDE, TRIM27, TSC22D1, TSPAN14, TTC24, TTC32, UBE2QL1, UBXN2B, UGT1A8, VMO1,
VPREB3, ZBTB8A, ZBTB9, ZNF404, ZNF512B, ZNF516, ZNF761, ZPLD1
